# BRD-K89224880_-666_A375_6.0_h_10.0_um

Organism: Homo sapiens
Source: Harmonizome dataset LINCS L1000 CMAP Signatures of Differentially Expressed Genes for Small Molecules
Set type: small molecule perturbation
Association: gene-small molecule associations by differential expression of gene following small molecule perturbation
Measurement: gene expression by L1000 assay

Increased expression (46):
- BTG2 (BTG anti-proliferation factor 2)
- MMP1 (matrix metallopeptidase 1)
- CD55 (CD55 molecule (Cromer blood group))
- HSPH1 (heat shock protein family H (Hsp110) member 1)
- TXNRD1 (thioredoxin reductase 1)
- NRIP1 (nuclear receptor interacting protein 1)
- WSB1 (WD repeat and SOCS box containing 1)
- TXNIP (thioredoxin interacting protein)
- CDKN1A (cyclin dependent kinase inhibitor 1A)
- DLK1 (delta like non-canonical Notch ligand 1)
- XBP1 (X-box binding protein 1)
- RNMT (RNA guanine-7 methyltransferase)
- HERPUD1 (homocysteine inducible ER protein with ubiquitin like domain 1)
- DCN (decorin)
- DUSP1 (dual specificity phosphatase 1)
- HSPA6 (heat shock protein family A (Hsp70) member 6)
- DDIT3 (DNA damage inducible transcript 3)
- SLC26A2 (solute carrier family 26 member 2)
- RBKS (ribokinase)
- NCOA3 (nuclear receptor coactivator 3)
- PLPP3 (phospholipid phosphatase 3)
- ARHGEF2 (Rho/Rac guanine nucleotide exchange factor 2)
- DNAJB1 (DnaJ heat shock protein family (Hsp40) member B1)
- GSE1 (Gse1 coiled-coil protein)
- SLC5A3 (solute carrier family 5 member 3)
- SERTAD2 (SERTA domain containing 2)
- PTER (phosphotriesterase related)
- FHL2 (four and a half LIM domains 2)
- EGR1 (early growth response 1)
- DSG2 (desmoglein 2)
- TXNL4B (thioredoxin like 4B)
- FTH1 (ferritin heavy chain 1)
- HMOX1 (heme oxygenase 1)
- SERPINA1 (serpin family A member 1)
- CHI3L1 (chitinase 3 like 1)
- ZFP36 (ZFP36 zinc finger CCCH-type)
- 1060P11.3
- UFM1 (ubiquitin fold modifier 1)
- ZNF331 (zinc finger protein 331)
- BAG3 (BAG cochaperone 3)
- MARCHF6 (membrane associated ring-CH-type finger 6)
- IER5 (immediate early response 5)
- AKR1C1 (aldo-keto reductase family 1 member C1)
- KIF14 (kinesin family member 14)
- TCF7L2 (transcription factor 7 like 2)
- CTSL (cathepsin L)

Decreased expression (29):
- ALDH1A3 (aldehyde dehydrogenase 1 family member A3)
- CCNA2 (cyclin A2)
- CCND1 (cyclin D1)
- CCNF (cyclin F)
- CD24 (CD24 molecule)
- CD8A (CD8 subunit alpha)
- CST7 (cystatin F)
- FGFR3 (fibroblast growth factor receptor 3)
- GBP1 (guanylate binding protein 1)
- GZMA (granzyme A)
- GZMK (granzyme K)
- IER3 (immediate early response 3)
- IFI44 (interferon induced protein 44)
- IGFBP3 (insulin like growth factor binding protein 3)
- ITGA4 (integrin subunit alpha 4)
- KRT13 (keratin 13)
- KRT7 (keratin 7)
- NKG7 (natural killer cell granule protein 7)
- PLN (phospholamban)
- PPARG (peroxisome proliferator activated receptor gamma)
- PPP1R3C (protein phosphatase 1 regulatory subunit 3C)
- PSPH (phosphoserine phosphatase)
- PTGDS (prostaglandin D2 synthase)
- RAMP1 (receptor activity modifying protein 1)
- RPP25 (ribonuclease P/MRP subunit p25)
- STOM (stomatin)
- TPM1 (tropomyosin 1)
- TPM2 (tropomyosin 2)
- TUBB6 (tubulin beta 6 class V)
